LJP006 HA1E 24H-torin-1-10
Homo sapiens, Enrichr library LINCS L1000 Chem Pert

Set type: genes differentially expressed after treatment with a drug or compound
Resource: https://clue.io/

Up-regulated or higher (127):
- ACD (ACD shelterin complex subunit and telomerase recruitment factor)
- AMDHD2 (amidohydrolase domain containing 2)
- AMOTL2 (angiomotin like 2)
- ANGPTL2 (angiopoietin like 2)
- ANXA1 (annexin A1)
- ARHGEF2 (Rho/Rac guanine nucleotide exchange factor 2)
- ARID5B (AT-rich interaction domain 5B)
- ATF3 (activating transcription factor 3)
- ATF4 (activating transcription factor 4)
- ATP9A (ATPase phospholipid transporting 9A)
- AXIN1 (axin 1)
- BGN (biglycan)
- CCNB1IP1 (cyclin B1 interacting protein 1)
- CCNF (cyclin F)
- CD55 (CD55 molecule (Cromer blood group))
- CEBPB (CCAAT enhancer binding protein beta)
- CHI3L1 (chitinase 3 like 1)
- CLC (Charcot-Leyden crystal galectin)
- CLEC2B (C-type lectin domain family 2 member B)
- COL10A1 (collagen type X alpha 1 chain)
- CRISP3 (cysteine rich secretory protein 3)
- CROCCP2 (CROCC pseudogene 2)
- CSNK2A2 (casein kinase 2 alpha 2)
- DDIT3 (DNA damage inducible transcript 3)
- DEPP1 (DEPP autophagy regulator 1)
- DUSP4 (dual specificity phosphatase 4)
- DUSP5 (dual specificity phosphatase 5)
- DUSP6 (dual specificity phosphatase 6)
- EDN1 (endothelin 1)
- EIF3D (eukaryotic translation initiation factor 3 subunit D)
- EIF4B (eukaryotic translation initiation factor 4B)
- EZH1 (enhancer of zeste 1 polycomb repressive complex 2 subunit)
- FAM50A (family with sequence similarity 50 member A)
- FAP (fibroblast activation protein alpha)
- FEZ2 (fasciculation and elongation protein zeta 2)
- FLNA (filamin A)
- GAB2 (GRB2 associated binding protein 2)
- GABRP (gamma-aminobutyric acid type A receptor subunit pi)
- GADD45A (growth arrest and DNA damage inducible alpha)
- GADD45B (growth arrest and DNA damage inducible beta)
- GDI1 (GDP dissociation inhibitor 1)
- GDPD5 (glycerophosphodiester phosphodiesterase domain containing 5)
- GNLY (granulysin)
- GPM6B (glycoprotein M6B)
- GPNMB (glycoprotein nmb)
- GSDMB (gasdermin B)
- H2AC25 (H2A clustered histone 25)
- HES1 (hes family bHLH transcription factor 1)
- HIP1R (huntingtin interacting protein 1 related)
- HMGA1 (high mobility group AT-hook 1)
- HMGA2 (high mobility group AT-hook 2)
- HSD17B11 (hydroxysteroid 17-beta dehydrogenase 11)
- HSD17B2 (hydroxysteroid 17-beta dehydrogenase 2)
- IER5 (immediate early response 5)
- IGHM (immunoglobulin heavy constant mu)
- INHBA (inhibin subunit beta A)
- INSM1 (INSM transcriptional repressor 1)
- INSR (insulin receptor)
- IRS2 (insulin receptor substrate 2)
- ITPR3 (inositol 1,4,5-trisphosphate receptor type 3)
- JOSD1 (Josephin domain containing 1)
- KCNN4 (potassium calcium-activated channel subfamily N member 4)
- KLF2 (KLF transcription factor 2)
- KLF5 (KLF transcription factor 5)
- KLF6 (KLF transcription factor 6)
- LETMD1 (LETM1 domain containing 1)
- LGALS3 (galectin 3)
- MAFF (MAF bZIP transcription factor F)
- MCUR1 (mitochondrial calcium uniporter regulator 1)
- MGAT4B (alpha-1,3-mannosyl-glycoprotein 4-beta-N-acetylglucosaminyltransferase B)
- MGLL (monoglyceride lipase)
- MMP11 (matrix metallopeptidase 11)
- MMP2 (matrix metallopeptidase 2)
- MMP9 (matrix metallopeptidase 9)
- MYC (MYC proto-oncogene, bHLH transcription factor)
- NEAT1 (nuclear paraspeckle assembly transcript 1)
- NIBAN1 (niban apoptosis regulator 1)
- NKG7 (natural killer cell granule protein 7)
- NOP53 (NOP53 ribosome biogenesis factor)
- NPC1 (NPC intracellular cholesterol transporter 1)
- NPDC1 (neural proliferation, differentiation and control 1)
- NPIPA1 (nuclear pore complex interacting protein family member A1)
- OSBPL1A (oxysterol binding protein like 1A)
- PARP6 (poly(ADP-ribose) polymerase family member 6)
- PAX6 (paired box 6)
- PCSK1 (proprotein convertase subtilisin/kexin type 1)
- PDE4B (phosphodiesterase 4B)
- PDE4DIP (phosphodiesterase 4D interacting protein)
- PIK3IP1 (phosphoinositide-3-kinase interacting protein 1)
- PILRB (paired immunoglobin like type 2 receptor beta)
- PLPP2 (phospholipid phosphatase 2)
- PLSCR4 (phospholipid scramblase 4)
- PMAIP1 (phorbol-12-myristate-13-acetate-induced protein 1)
- PPARD (peroxisome proliferator activated receptor delta)
- PPP1R15A (protein phosphatase 1 regulatory subunit 15A)
- PPP1R16B (protein phosphatase 1 regulatory subunit 16B)
- PRODH (proline dehydrogenase 1)
- PTEN (phosphatase and tensin homolog)
- RPL36 (ribosomal protein L36)
- RPS2 (ribosomal protein S2)
- RPS6KA5 (ribosomal protein S6 kinase A5)
- S100A12 (S100 calcium binding protein A12)
- S100P (S100 calcium binding protein P)
- SAT1 (spermidine/spermine N1-acetyltransferase 1)
- SLC1A3 (solute carrier family 1 member 3)
- SLC25A6 (solute carrier family 25 member 6)
- SLC6A15 (solute carrier family 6 member 15)
- SNHG32 (small nucleolar RNA host gene 32)
- SPDEF (SAM pointed domain containing ETS transcription factor)
- SPRY2 (sprouty RTK signaling antagonist 2)
- SPSB3 (splA/ryanodine receptor domain and SOCS box containing 3)
- STX1A (syntaxin 1A)
- SULF1 (sulfatase 1)
- SWAP70 (switching B cell complex subunit SWAP70)
- SYNE2 (spectrin repeat containing nuclear envelope protein 2)
- TAF1D (TATA-box binding protein associated factor, RNA polymerase I subunit D)
- TCN1 (transcobalamin 1)
- TFF3 (trefoil factor 3)
- TGFB1I1 (transforming growth factor beta 1 induced transcript 1)
- TM4SF1 (transmembrane 4 L six family member 1)
- TMC5 (transmembrane channel like 5)
- TMEM158 (transmembrane protein 158)
- TMEM63A (transmembrane protein 63A)
- TPP1 (tripeptidyl peptidase 1)
- TWIST1 (twist family bHLH transcription factor 1)
- VNN1 (vanin 1)
- ZFP36 (ZFP36 zinc finger CCCH-type)

Down-regulated or lower (133):
ABAT, ABCD3, ACKR3, ACSL3, ADAMTS1, ADGRG1, ADI1, AK4, ALDH3A2, AOC1, ATP1B1, ATP2C1, BHLHE40, BNIP3, BST2, C3, CCDC47, CCL2, CD58, CDH2, CETN2, CFI, CHST15, CLU, COL4A5,
CTSC, CTSZ, CYB5A, CYCS, CYP1B1, DAG1, DDIT4, DEFB1, DEPTOR, DHCR24, DLK1, DNAJA1, EAF2, EMP3, ENO1, EPB41L2, FABP5, FAH, FAM162A, FKBP14, FLRT3, FOLR1, GALNT2, GLIPR1, GPC3,
GPX3, GSTM3, GTF2A2, HMGCR, HMGCS1, HSPA5, IDI1, IFI6, IFIT1, IGFBP3, IGFBP5, INSIG1, KCNJ16, KDELR2, KRT6A, LAPTM4B, LGALS3BP, LIPA, LOXL1, MAGED1, MAL, MATN2, ME1, MFAP4, MGAT2,
MLEC, MSMO1, MYCBP, MYH10, NAT1, NCAM1, NEFH, NME1, NSF, P4HA1, P4HA2, PAX8, PCP4, PDIA4, PDIA6, PDZK1, PEG10, PEG3, PEX3, PGAM1, PGC, PGK1, PGM1, PIK3R1, PKM,
PLOD2, PPP1R3C, PRDX4, QPRT, RBP1, ROBO1, SCARB1, SCNN1A, SDC2, SELENOT, SERPINA5, SERPINE2, SLC16A3, SLC7A5, SORD, SPRR1A, SPRR1B, SQLE, SSR1, SUB1, TFRC, TGFBR2, TIMM17A, TMED5, TMEM100,
TMX1, TNC, TNFAIP8, TPD52L1, TSLIG3A, TXNDC9, UBE2E3, UXS1
